CPC018 HT29 6H-pifithrin- ?-10.0
Homo sapiens, Enrichr library LINCS L1000 Chem Pert

Set type: genes differentially expressed after treatment with a drug or compound
Resource: https://clue.io/

Up-regulated or higher (84):
EHMT1, FH, B3GALT1, NALF2, ZNF839, ABAT, METTL4, HLF, XPNPEP2, INVS, DMAC2L, CDHR1, CAPZA2, ERGIC3, AMT, ZZEF1, CMKLR1, LOXL1, CPNE6, MIA2, PTK2B, DHRS9, SH3BP5, RPAP1, DNPH1,
ZNF84, IGHM, KNOP1, CD81, BNC2, RNF34, APOE, CCR3, SYNGR3, RBMX, ZZZ3, DICER1, FN1, CEP97, EP300, STK25, NOC2L, HEBP1, PROS1, ICAM3, GYS1, KANSL1L, CAPRIN1, ERLIN1, DPY19L2P2,
USP14, ZNRF4, CANT1, CRY2, CCL5, PHGDH, ENSA, KCND3, CLU, POLD4, POLR1HASP, HLTF, HDC, AMZ2, ANKRD12, ALDOB, EPHA3, LYRM1, DNAI2, BTN3A3, DEXI, APBB2, GAS2, AASS, SMC1A,
C2orf68, CLN3, TSPAN3, ADSS2, CEP68, CACFD1, ABCA1, ZP2, PMM2

Down-regulated or lower (30):
ARHGAP33, ARID3B, ASMT, ATP6V0A1, ATP8B2, AURKA, CCL18, COPS8, CREBBP, CRYZ, EFCAB11, EPAS1, ERN1, GPR161, ITGBL1, LEPR, MTCL1, NOS3, NPY, NRP1, PLCB3, PPP2R5D, SPAG7, TMEM230, ZNHIT2,
ZSCAN18, ZSCAN5A, ZWILCH, ZWINT, ZXDB
